Gene list: LJP007 MCF7 24H-amuvatinib-10
Species: Homo sapiens
Database: Enrichr library LINCS L1000 Chem Pert
Set type: genes differentially expressed after treatment with a drug or compound
Resource: https://clue.io/

Up-regulated or higher (51):
ABCC4, ALOX5, AMIGO2, AREG, ASNS, CD52, CD55, CDKN1A, COCH, COMP, CRISP3, DDIT4, DMAC2L, DMBT1, DUSP4, EIF1AY, EIF4EBP1, ENC1, FADS1, FASTKD5, FILIP1L, FN1, GATA3, GDF15, HMOX1,
ISG15, KRT23, LEF1, LXN, LYZ, MIR22HG, MPO, NFIL3, NIBAN1, NPY1R, PCK2, PDZK1IP1, PHGDH, PHYH, PLN, PSAT1, RAB11FIP1, RARRES1, RGCC, RNF128, RPS4Y1, SRGN, TIMP1, TPSAB1, TPSB2,
VAT1

Down-regulated or lower (25):
ENPP2, FAM107A, SORL1, KRT5, MARCKS, CSRP2, CA12, GPM6B, CD81, PUF60, CDC42, RPS11, RBP1, NRCAM, CLU, MREG, GRWD1, DPH2, RPL37A, CP, AUTS2, MTUS1, VSNL1, MEGF9, KIF20A
